Organism: Homo sapiens
Source: Enrichr library LINCS L1000 Chem Pert
Set type: genes differentially expressed after treatment with a drug or compound
Resource: https://clue.io/

Up-regulated or higher (41):
ACKR3, AOC1, ASNS, BTG1, CDC42EP3, CDC42EP4, COL14A1, CRISPLD2, CYP4B1, DACH1, DCN, ELOVL5, EPHA3, F3, FEZ2, FGFR3, GEM, ID1, ID4, IFI6, IGHM, IL13RA2, ITGA6, MATN2, MME,
NMT2, NRCAM, OAT, OLFM4, PCK1, PCOLCE2, PDZRN3, SEL1L3, SH3BP4, SORL1, SQSTM1, SRPX, TOX, WLS, ZNF274, ZSCAN18

Down-regulated or lower (27):
- APOA2 (apolipoprotein A2)
- ARHGDIB (Rho GDP dissociation inhibitor beta)
- BDH1 (3-hydroxybutyrate dehydrogenase 1)
- CAMK2N1 (calcium/calmodulin dependent protein kinase II inhibitor 1)
- DHCR24 (24-dehydrocholesterol reductase)
- ESR1 (estrogen receptor 1)
- FBXO28 (F-box protein 28)
- GAL (galanin and GMAP prepropeptide)
- GPX3 (glutathione peroxidase 3)
- HOXB7 (homeobox B7)
- IFRD2 (interferon related developmental regulator 2)
- MAPK13 (mitogen-activated protein kinase 13)
- MTA1 (metastasis associated 1)
- MYO5C (myosin VC)
- PLAAT4 (phospholipase A and acyltransferase 4)
- PRSS21 (serine protease 21)
- RELN (reelin)
- SERPINA3 (serpin family A member 3)
- SLC39A8 (solute carrier family 39 member 8)
- SLPI (secretory leukocyte peptidase inhibitor)
- SORBS3 (sorbin and SH3 domain containing 3)
- SPP1 (secreted phosphoprotein 1)
- STS (steroid sulfatase)
- TF (transferrin)
- TMEM45A (transmembrane protein 45A)
- TMPRSS3 (transmembrane serine protease 3)
- XIST (X inactive specific transcript)

Set: LJP008 HEPG2 24H-(-)-JQ1-10
